Gene list: MCF7 BARASERTIB 10NM 24H
Species: Homo sapiens
Database: Enrichr library Sciplex Drug Perturbation Signatures 2025
Set type: genes differentially expressed after treatment with a drug or compound
Resource: https://jaspar.elixir.no/

Up-regulated or higher (499):
AREG, CA2, SETD2, ARHGEF3, BAZ2B, STOM, FASN, GNA13, TLE5, GCN1, ZHX2, PPFIA1, SLC7A2, SS18L1, EHMT2, GNAQ, HS3ST5, ZNF654, ANK3, NUMB, VDAC2, RBM47, SEM1, SASH1, ELOVL5,
NAV2, ARIH1, SESN2, ANAPC11, UBAP2, SIPA1L3, AFDN, ROCK1, B4GALT1, CA12, BRF1, CUL2, TIPARP, KANSL1, FOSL1, RCC1L, PPARG, NECTIN1, YBX3, MDM2, ASCC3, GIPC1, BCAS3, TRAFD1, TIAM2,
RMND5B, MAPK10, ANKS1A, TUT7, ZNF251, CEMIP2, CMBL, PACS1, KDM5B, SNX29, DAAM1, CHST12, NOS1AP, CACNG4, ATXN2, TMEM64, AEBP2, GAN, GALNT11, NXNL2, DRAM1, RARA, PRKRIP1, ITPR2, EGLN3,
ST8SIA6, BASP1, ASTN2, AFF1, SLC25A36, CDPF1, SLC25A29, ATRN, PPP1R13B, PKN2, RAP1GAP2, TASOR2, FOXK2, MIDEAS, ERN1, HECTD1, SPTSSB, TIAM1, TAB2, SLC26A2, ATP2B1, SEMA3B, SMIM14, UBE2Z, CMC1,
RALGAPB, ZNF280D, BMPR2, FTSJ3, H2BC5, ACTN4, KIAA1217, EPC1, ABL2, ZBTB11, WWTR1, GPRC5A, TMEM120B, PARD6B, DYNC1H1, NPTN, PSMC5, RETREG3, HDGFL3, PDE4D, CNOT1, SFTPA2, RELCH, FNDC3B, GSN,
KIF3A, YWHAE, AKIRIN1, ATP11C, EXOC4, UBE2R2, REV3L, LCMT1, ABCA12, R3HDM2, IP6K2, EXOC5, POGZ, PIP5K1A, NCAM2, PGR, KDM4B, MPP2, PHF21A, USP32, GPR137C, LRBA, ECE1, STC2, SLC25A2,
SMAD3, UBE2E2, ANXA3, TMEM44, MCC, RHEB, SEC31A, DGLUCY, AFF4, FAM193A, IGFBP5, RFX7, AGR2, PGCKA1, MAP3K3, PPP4R3A, CCSER1, KRT8, CUX1, SPAG9, SNX2, RGS6, CALCR, PAWR, NDUFAB1,
DNAJB6, DDHD1, ARHGAP21, UST, UVRAG, SESN1, GLCE, MRPL30, UBR3, GNGT1, NDFIP1, PRXL2A, TMCC1, PAPOLA, PLEKHA7, SH3BP5, MTCL2, PTPN12, ARF4, DCAF5, CEP95, SUSD6, UPF1, TACC1, SEC61A1,
UACA, CDC37, UTP18, ERGIC3, MYO5A, EEIG1, TSPAN15, KRT19, MAPKAP1, CAV1, GDNF, ACLY, ADIPOR2, SECISBP2L, SLC30A5, PTPN4, CAMK2D, UTP23, AFG2A, PIKFYVE, RALGAPA2, ATP2A2, CLIC4, FBXL17, ZFC3H1,
ZFYVE28, MACC1, HOOK3, QRICH1, TACSTD2, GARRE1, RAB11FIP1, SLC25A21, CNKSR3, TLK2, SMURF1, RASGRP1, HERC4, LMNA, GK5, EXOC2, TPM4, TET2, TTC28, SUPT3H, GREB1, USP9X, CAPNS1, UGDH, GCH1,
ZNRF1, SRPK1, AFTPH, ACIN1, TAF3, HS3ST3A1, CUEDC1, NINL, SCFD1, TBC1D5, MARK4, IWS1, SLC39A10, RPS15, SPATS2L, PCNX1, TOM1L2, SNX6, POLR1B, ABHD17C, HSPB1, ARHGEF12, ABHD17B, INPP4B, CADM1,
SEPTIN9, GREB1L, PRKG1, CNNM4, CDC42BPA, BIRC6, KMT2E, COMMD1, RAB3D, DTWD1, EEF1A2, FBXO11, ZSWIM8, ANKRD17, SLC38A12, TPD52L1, ATP11A, SENP5, NR6A1, NRIP1, LURAP1L, SLC35D4, GATA3, ARL3, NUP210L,
GSK3B, PRSS23, FERMT2, GPC6, SAMD4A, NEDD9, HADHA, DNAAF5, FMN1, PAPSS2, PRKD1, CLASP2, IGSF1, SOS2, ATOSA, IRAK1, WASF2, PDE8A, APBB2, NEMF, TNFRSF10B, PUM1, SUMO2, FUT8, SETD5,
IGFBP4, ACTR10, AP1M2, ZSWIM6, FAM117B, NCOA4, SEMA3C, EP300, CYRIB, NCOA3, MAP4K3, EIF4G3, RTN3, DTNB, SEC23A, SGCG, MYOF, THSD4, JUP, HEATR5A, ZCCHC7, SYAP1, UBE2O, LPGAT1, P4HA1,
ARMH3, MYO9B, ZNFX1, IGF1R, ABAT, KRT18, RNF19A, ERRFI1, PCCB, HNRNPD, ITSN2, TSC22D2, RB1CC1, POLR2A, PRELID1, ZNRF3, SUCO, TSGA10, YWHAZ, MAML3, MUC16, GPHN, SEC24B, RPL12, WDR20,
STRN3, VMP1, COP1, FRS2, GNA14, SLC39A11, CNOT10, SFMBT2, LONRF2, ATP6V1D, B3GAT3, RAP1GDS1, DNASE1, LUC7L, MBD5, RHPN2, SETD3, LGALS12, ETF1, INO80D, PRELID2, ACTR2, EPHA4, RAB3GAP1, TCF12,
PGPEP1, EEA1, RBSN, RIMS2, PCDHB16, RERE, MSI2, EAPP, USP34, DNMBP, UBAC2, ANKRD26, ETFA, ATP6V0B, ZRANB2, NOL11, SGMS1, PTP4A1, PPM1D, NFAT5, ANKRD50, OSBPL8, SMARCA4, HIF1A, ZBTB4,
AGO3, ITPKC, STK38, RBPMS, USP15, SCUBE2, LARP4B, GTF2F2, ZFYVE1, NAA50, PSMD4, PSD3, SYT12, SLC16A6, GLRA3, RNF11, LGALS3, NLK, PRKCA, PARK7, NCOR2, ZNF217, SLC30A9, RC3H1, DCUN1D1,
LRP1B, CTNNA1, GOLGA4, MRNIP, APP, LPIN1, ATP13A3, ZNF592, ALCAM, BAG1, DDB2, STX12, CSNK1A1, LMCD1, ARL15, SGPP1, PDE4C, TBL1XR1, SYTL2, PHC3, KMT5B, NAV1, CNOT4, ABHD2, LTBP1,
XRN2, TET3, PGM2L1, TOB1, UBE2H, RTN4, PIP4K2A, SRGAP1, NR3C1, GRHL2, MARK3, SULF2, FXYD3, GABPB2, ELP2, MAST4, PRKD2, STPG2, MYLIP, ZNF236, NMD3, FARP2, NBPF19, DIDO1

Down-regulated or lower (499):
MCM7, SNRNP40, ARFGEF2, SCAF11, ATP9A, NAP1L4, NT5C3A, SYNE2, ADCY1, NSD2, UBR4, DHDDS, RPL4, COX5B, TFF1, BLM, ACTG1, TTC19, TGOLN2, TAPBP, APRT, LDLR, IRS1, USP42, RABL6,
AZIN1, CENPF, SYDE2, SFPQ, HELLS, COMMD10, RPS6KB1, DENND1A, SNRNP70, NRCAM, RPS2, NAA15, ARPC1B, KIF20B, TOMM20, SRRM2, ARHGAP35, MYH10, PRRC2C, RPN2, SOX4, ATL3, DOCK1, NSMCE2, BSG,
BTBD2, UGCG, CELSR2, CTNND2, CMSS1, NDC80, RFWD3, HSP90AA1, TRIM25, CABLES1, SACK1B, HELZ, IFI27, CTSD, MACF1, DIAPH3, MPHOSPH9, KIF14, REPS1, KIF22, EPS15L1, BRCA2, ANKRD12, ATXN7, MCM3AP,
GPATCH8, CALM1, PITPNC1, SQLE, DEK, SPIDR, LARP1B, ATIC, LAPTM4A, RPS23, TMEM164, CALM2, MYO10, CPSF6, CHURC1, ALG8, PCED1B, MYBL2, ELAPOR1, TUFM, NUCKS1, ERBB3, TMPRSS4, DCAKD, BCL2,
GRN, SELENOS, RBL1, LARGE1, NHERF1, RBMX, REEP5, CSE1L, MBNL1, PALLD, ERBIN, PIGL, ESYT2, PRMT2, ORC5, CYBA, RPL35, RPS9, TMTC3, GEMIN5, CEP15, PSMD12, CD151, CACUL1, MYB,
DNMT1, ARHGAP11B, PCNT, COX6C, TSPAN31, AGO2, ODF2, RNF213, RACK1, PABPC1, UBTF, KDM2B, SEC11A, DGKH, HID1, PHYKPL, NDUFS1, ERC2, STX8, SPPL3, ITM2B, ZNF148, FLNA, EVL, DDX17,
IFI6, MKI67, TM2D1, YY1, GAPDH, BRCA1, PHIP, HNRNPAB, MACROD2, PDIA6, RPL30, PBX3, PAFAH1B1, SRSF4, TRIP11, SEC16A, MTCH1, KANTR, ADARB1, PPP2R3C, VAV3, RAD21, EPB41L5, ATL2, FARSA,
KDM2A, ADAM15, CDYL, RCOR1, CLASP1, WWOX, RPL35A, NUP98, ACBD6, STK24, LLGL2, TAGLN2, FAF2, EIF3I, ANLN, GFRA1, SPINT1, MAZ, RANBP9, RHOBTB3, LOC112694756, PMEPA1, MUC1, PSMD1, PTK2,
SCD, HPRT1, PKM, HELZ2, RPL21, PHTF2, TRIM56, TPI1, MAD1L1, SHANK2, KRT80, PDCD6IP, CLDN7, BCAP31, CERT1, KYNU, H3-3B, RTN4RL1, AVL9, DNAJC1, RPS4X, FAM234A, MAU2, SYTL4, ADGRG6,
ICA1, SPG7, P4HB, EPN2, PPIB, TANC2, ZC3H18, MGMT, TCF25, RPL8, NTN1, DSPP, ATRNL1, LIN52, DNM1, TTF2, RILPL1, TPT1, SF3B3, NKTR, ESR1, APOD, TMTC2, KIF5B, SLC1A5,
PI4KA, RABGAP1L, BUB3, ADGRV1, MGAT5, MASTL, ZNF146, XPO1, BCAS1, MRPL48, ARID1A, OGA, BRWD1, CSDE1, TBCA, TRIM33, PPRC1, BRIP1, TRIO, KAT6B, RPS5, TPX2, TUBB4B, CTNNA3, ZNF680,
ANKS1B, ENO1, AGR3, HSP90B1, G3BP1, USP1, SMC1A, CCT2, ZRANB1, ATP6AP1, POTEF, ASPM, RNF115, SIL1, ZBTB7A, RPL3, MROH1, EDF1, AHNAK, DSG2, PDSS2, JAK1, FANCI, TENM3, TRAPPC8,
CLTC, ESRP1, NHSL1, CCDC14, BCAS4, ACACA, INIP, VSIG10, UBC, UBB, CERCAM, PPHLN1, ZZZ3, SRPK2, LYPD6, EIF2AK1, AUTS2, EIF2AK2, DGKZ, CENPP, CCNB1, RPS18, NEDD4, EIF2B3, KDM3B,
PLEKHA5, CLDN3, CBX5, LAMP2, PRKCSH, KPNB1, POLK, LNPEP, TRPS1, ZRANB3, ITFG1, PHF20, METTL16, EHBP1, ZMYND8, GALNT6, RAB22A, TMEM150C, UTRN, EPCAM, UBTD2, RPS27A, PLCB4, CREBBP, OS9,
MACROD1, PARD3, ADAR, SLC9A7, DYNC1LI2, EIF3G, ATAD2, HS6ST1, CLSTN2, FAM120A, CYB561, NUP160, CDC27, YWHAB, DSCAM, ZC3HAV1, ANAPC5, PRR11, ENOX2, CCDC47, CD81, PRKCE, RPN1, APOLD1, ESYT1,
CDV3, INVS, ST3GAL1, ARSG, AKAP8L, EIF4G1, APPBP2, EMP2, DBF4, OSBPL10, IQGAP1, TUBB, PNKD, BCL9L, MTSS1, DDX5, FOXO3, SLC7A5, PRDX2, PIK3R1, LDLRAD4, BRI3BP, CNOT2, SLC39A6, GOLGA2,
MORF4L2, GPATCH2, EIF3B, TUBA1B, RPL13A, JARID2, BMP7, MYL6, FTO, ST14, SMC4, RBBP4, RANBP17, SGSM2, AGAP1, DHTKD1, FAM120B, BCR, HM13, LGALS3BP, NUBP2, HNRNPA1, MAN1A2, RAD23A, TAF4,
GAS2L3, CAPZA1, SKA2, ALMS1, ILKAP, EEF1D, CLSTN1, TMEM245, MYO6, PRKAR1B, SON, RPL27A, MKLN1, USP37, RPL38, CANX, GNAS, OPA3, EEF2, SEPTIN7, TRIP12, DYNC2I2, BPTF, HNRNPA2B1, HLA-E,
SLC38A1, ANKRD11, RGS3, LMBR1, WWC2, NPRL3, ATP2B4, SAMD1, NEBL, ASCC2, RPL37A, HIPK2, KMT2A, TFF3, HAT1, UBE4B, CDH15, IFITM3, TPR, CBX3, RBM15, TAF2, GPR39, NFIB, SNRPB,
RPL7A, THADA, CCN5, CFAP44, NT5C2, FIGN, RPS6, SNTB2, DEPDC1B, EIF2S2, MAP3K4, HACD3, UNK, NONO, GRB2, HS6ST3, RPL18, MED13L, NHP2, GATAD2A, RPS3, PKP4, EIF4B, CCNF
